Organism: Homo sapiens
Source: Enrichr library LINCS L1000 Chem Pert
Set type: genes differentially expressed after treatment with a drug or compound
Resource: https://clue.io/

Up-regulated or higher (74):
- CEP104 (centrosomal protein 104)
- HIC2 (HIC ZBTB transcriptional repressor 2)
- IFNGR1 (interferon gamma receptor 1)
- IL21R (interleukin 21 receptor)
- MDN1 (midasin AAA ATPase 1)
- C1orf56 (chromosome 1 open reading frame 56)
- MIA2 (MIA SH3 domain ER export factor 2)
- ABCA5 (ATP binding cassette subfamily A member 5)
- CEP68 (centrosomal protein 68)
- ABCA6 (ATP binding cassette subfamily A member 6)
- KNL1 (kinetochore scaffold 1)
- PDLIM2 (PDZ and LIM domain 2)
- IGKC (immunoglobulin kappa constant)
- ARHGEF10 (Rho guanine nucleotide exchange factor 10)
- OTOF (otoferlin)
- JMJD7 (jumonji domain containing 7)
- LIG3 (DNA ligase 3)
- ATRAID (all-trans retinoic acid induced differentiation factor)
- EIF4E (eukaryotic translation initiation factor 4E)
- AKR1A1 (aldo-keto reductase family 1 member A1)
- DR1 (down-regulator of transcription 1)
- CTSB (cathepsin B)
- NPHP4 (nephrocystin 4)
- ARHGAP28 (Rho GTPase activating protein 28)
- HCRT (hypocretin neuropeptide precursor)
- IFT122 (intraflagellar transport 122)
- ENSA (endosulfine alpha)
- CROCCP3 (CROCC pseudogene 3)
- MYO1F (myosin IF)
- L1CAM (L1 cell adhesion molecule)
- TJAP1 (tight junction associated protein 1)
- CDC20 (cell division cycle 20)
- COIL (coilin)
- ACSF2 (acyl-CoA synthetase family member 2)
- FBXO24 (F-box protein 24)
- IQGAP1 (IQ motif containing GTPase activating protein 1)
- TAPBPL (TAP binding protein like)
- TDRD3 (tudor domain containing 3)
- KHDRBS3 (KH RNA binding domain containing, signal transduction associated 3)
- EPB41L1 (erythrocyte membrane protein band 4.1 like 1)
- ATXN2L (ataxin 2 like)
- MPZL1 (myelin protein zero like 1)
- KCNMA1 (potassium calcium-activated channel subfamily M alpha 1)
- NOL7 (nucleolar protein 7)
- NPAS2 (neuronal PAS domain protein 2)
- MPP3 (MAGUK p55 scaffold protein 3)
- CLU (clusterin)
- TAF6 (TATA-box binding protein associated factor 6)
- KAT7 (lysine acetyltransferase 7)
- CLN8 (CLN8 transmembrane ER and ERGIC protein)
- PRPF18 (pre-mRNA processing factor 18)
- CPD (carboxypeptidase D)
- COL10A1 (collagen type X alpha 1 chain)
- AKIRIN2-AS1
- PODNL1 (podocan like 1)
- IL16 (interleukin 16)
- ADRA1A (adrenoceptor alpha 1A)
- PRY (PTPN13 like Y-linked)
- ESR1 (estrogen receptor 1)
- BBS4 (Bardet-Biedl syndrome 4)
- NCK2 (NCK adaptor protein 2)
- APEH (acylaminoacyl-peptide hydrolase)
- TPI1 (triosephosphate isomerase 1)
- ZKSCAN5 (zinc finger with KRAB and SCAN domains 5)
- DNAI2 (dynein axonemal intermediate chain 2)
- VGLL4 (vestigial like family member 4)
- SHTN1 (shootin 1)
- GAS2 (growth arrest specific 2)
- ULK2 (unc-51 like autophagy activating kinase 2)
- ARHGAP19 (Rho GTPase activating protein 19)
- SIGLEC8 (sialic acid binding Ig like lectin 8)
- ADA (adenosine deaminase)
- PIGF (phosphatidylinositol glycan anchor biosynthesis class F)
- CYP1A2 (cytochrome P450 family 1 subfamily A member 2)

Down-regulated or lower (116):
- FRZB (frizzled related protein)
- BMAL1 (basic helix-loop-helix ARNT like 1)
- ALAD (aminolevulinate dehydratase)
- HGFAC (HGF activator)
- GAR1 (GAR1 ribonucleoprotein)
- CELP (carboxyl ester lipase pseudogene)
- CYB561 (cytochrome b561)
- FUS (FUS DNA/RNA binding protein)
- FMO2 (flavin containing dimethylaniline monoxygenase 2)
- CD86 (CD86 molecule)
- INPP1 (inositol polyphosphate-1-phosphatase)
- ALDH3B1 (aldehyde dehydrogenase 3 family member B1)
- PSME2 (proteasome activator subunit 2)
- DCPS (decapping enzyme, scavenger)
- ATRN (attractin)
- BCLAF1 (BCL2 associated transcription factor 1)
- EN1 (engrailed homeobox 1)
- ARL1 (ARF like GTPase 1)
- TPD52L2 (TPD52 like 2)
- ARHGAP35 (Rho GTPase activating protein 35)
- STAT5B (signal transducer and activator of transcription 5B)
- DNAJC4 (DnaJ heat shock protein family (Hsp40) member C4)
- CMPK1 (cytidine/uridine monophosphate kinase 1)
- RBM15B (RNA binding motif protein 15B)
- BACE2 (beta-secretase 2)
- ADAM22 (ADAM metallopeptidase domain 22)
- ST3GAL5 (ST3 beta-galactoside alpha-2,3-sialyltransferase 5)
- LSR (lipolysis stimulated lipoprotein receptor)
- GFI1B (growth factor independent 1B transcriptional repressor)
- TIMM17B (translocase of inner mitochondrial membrane 17B)
- ADSS2 (adenylosuccinate synthase 2)
- DDX19A (DEAD-box helicase 19A)
- ABCG1 (ATP binding cassette subfamily G member 1)
- CCDC25 (coiled-coil domain containing 25)
- NALF2 (NALCN channel auxiliary factor 2)
- TIMM10B (translocase of inner mitochondrial membrane 10B)
- ZNF274 (zinc finger protein 274)
- CREBBP (CREB binding lysine acetyltransferase)
- CDC6 (cell division cycle 6)
- GNAS (GNAS complex locus)
- BSPRY (B-box and SPRY domain containing)
- NR2E3 (nuclear receptor subfamily 2 group E member 3)
- AP1S2 (adaptor related protein complex 1 subunit sigma 2)
- DRD1 (dopamine receptor D1)
- ADAM5 (ADAM metallopeptidase domain 5 (pseudogene))
- RALA (RAS like proto-oncogene A)
- NUP93 (nucleoporin 93)
- PRB1 (proline rich protein BstNI subfamily 1)
- FAM163A (family with sequence similarity 163 member A)
- LYN (LYN proto-oncogene, Src family tyrosine kinase)
- CROCC (ciliary rootlet coiled-coil, rootletin)
- CD7 (CD7 molecule)
- CXCR4 (C-X-C motif chemokine receptor 4)
- ABCD1 (ATP binding cassette subfamily D member 1)
- PGRMC1 (progesterone receptor membrane component 1)
- DCAKD (dephospho-CoA kinase domain containing)
- RAI14 (retinoic acid induced 14)
- ANXA2 (annexin A2)
- CTNND1 (catenin delta 1)
- FNDC3A (fibronectin type III domain containing 3A)
- EBP (EBP cholestenol delta-isomerase)
- GART (phosphoribosylglycinamide formyltransferase, phosphoribosylglycinamide synthetase, phosphoribosylaminoimidazole synthetase)
- WDR26 (WD repeat domain 26)
- CASP3 (caspase 3)
- RXYLT1 (ribitol xylosyltransferase 1)
- HMGCR (3-hydroxy-3-methylglutaryl-CoA reductase)
- ADRB2 (adrenoceptor beta 2)
- FLOT1 (flotillin 1)
- CREBZF (CREB/ATF bZIP transcription factor)
- PGAP4 (post-GPI attachment to proteins GalNAc transferase 4)
- CPNE3 (copine 3)
- GH1 (growth hormone 1)
- ADGRB1 (adhesion G protein-coupled receptor B1)
- BTK (Bruton tyrosine kinase)
- CRLF3 (cytokine receptor like factor 3)
- CHI3L1 (chitinase 3 like 1)
- FBLN5 (fibulin 5)
- COASY (Coenzyme A synthase)
- HADHB (hydroxyacyl-CoA dehydrogenase trifunctional multienzyme complex subunit beta)
- CEACAM1 (CEA cell adhesion molecule 1)
- CYP2A6 (cytochrome P450 family 2 subfamily A member 6)
- ARHGAP15 (Rho GTPase activating protein 15)
- DDX27 (DEAD-box helicase 27)
- CHD3 (chromodomain helicase DNA binding protein 3)
- JADE2 (jade family PHD finger 2)
- CRLF2 (cytokine receptor like factor 2)
- SATB1 (SATB homeobox 1)
- KHDC4 (KH domain containing 4, pre-mRNA splicing factor)
- DNAJC2 (DnaJ heat shock protein family (Hsp40) member C2)
- ADAMTSL3 (ADAMTS like 3)
- ATF7IP (activating transcription factor 7 interacting protein)
- DSCR4 (Down syndrome critical region 4)
- CAMK2A (calcium/calmodulin dependent protein kinase II alpha)
- CIB2 (calcium and integrin binding family member 2)
- RSRP1 (arginine and serine rich protein 1)
- HMG20B (high mobility group 20B)
- RETREG2 (reticulophagy regulator family member 2)
- CCDC33 (coiled-coil domain containing 33)
- ZNF586 (zinc finger protein 586)
- POP4 (POP4 ribonuclease P/MRP subunit)
- ARNT (aryl hydrocarbon receptor nuclear translocator)
- NRCAM (neuronal cell adhesion molecule)
- CTNNA1 (catenin alpha 1)
- EMC9 (ER membrane protein complex subunit 9)
- PYGL (glycogen phosphorylase L)
- WASHC4 (WASH complex subunit 4)
- ATP9A (ATPase phospholipid transporting 9A)
- HMGCS1 (3-hydroxy-3-methylglutaryl-CoA synthase 1)
- FZD7 (frizzled class receptor 7)
- OXA1L (OXA1L mitochondrial inner membrane insertase)
- PIN1 (peptidylprolyl cis/trans isomerase, NIMA-interacting 1)
- LINC01558 (long intergenic non-protein coding RNA 1558)
- CLUL1 (clusterin like 1)
- LAMA3 (laminin subunit alpha 3)
- BAHD1 (bromo adjacent homology domain containing 1)
- ADAMTS9 (ADAM metallopeptidase with thrombospondin type 1 motif 9)

Set: CPD001 MCF7 24H-clomiphene citrate (z,e)-10.0
